EWSR1
Homo sapiens, Harmonizome dataset CM4AI KOLF21J CRISPRi Gene Perturbation Atlas

EWS RNA-binding protein 1. This gene encodes a multifunctional protein that is involved in various cellular processes, including gene expression, cell signaling, and RNA processing and transport. The protein includes an N-terminal transcriptional activation domain and a C-terminal RNA-binding domain. Chromosomal translocations between this gene and various genes encoding transcription factors result in the production of chimeric proteins that are involved in tumorigenesis. These chimeric proteins usually consist of the N-terminal transcriptional activation domain of this protein fused to the C-terminal DNA-binding domain of the transcription factor protein. Mutations in this gene, specifically a t(11;22)(q24;q12) translocation, are known to cause Ewing sarcoma as well as neuroectodermal and various other tumors. Alternative splicing of this gene results in multiple transcript variants. Related pseudogenes have been identified on chromosomes 1 and 14. [provided by RefSeq, Jul 2009] (NCBI Entrez Gene Database, 2130)

Set type: gene perturbation
Association: gene-gene perturbation associations by differential expression of gene A following perturbation of gene B
Measurement: gene expression by RNA-seq

Increased expression (282):
SYCP1, MRPL53, UMOD, ADTRP, SH2D7, KCNJ8, ASB10, PLD5, RPE65, C19orf38, BIRC3, TRPV6, TNFSF15, OSGIN1, HCRTR1, SYCP2, ANGPT1, HLX, FOXQ1, RNF17, EGFLAM, CHADL, DNAJC5G, SLC26A9, IZUMO3,
HEATR9, NCKAP1L, C3orf22, PTGER1, CYP27B1, SPX, SLC10A5, TIE1, LHX6, ALDH8A1, CCDC83, WAS, MEIG1, ANKRD30A, MAGEC3, CLEC14A, PGBD4, ATOH1, PTGER4, GNAT2, TNS4, UBA7, RGPD1, CPB2, FABP12,
PRSS36, CX3CR1, GATA6, GNRHR, ZNF648, PRR20G, HAO2, OTOA, GPR35, VGLL2, UNC5CL, IQCF1, TSPAN8, ABCA8, CLEC6A, SLC22A8, C4orf50, GIPC3, ERVW-1, RAB6D, FAM240C, ADAMTSL4-AS2, CPNE8-AS1, IRF2-DT, LIPT2-AS1,
MDFIC2, PVALEF, CFAP299, AJM1, EOLA1, SMIM36, SDR16C5, TUBA4B, LRRN4CL, GOLGA6L4, TNFRSF19, MAGEB3, CLDN5, LOC124901872, PCDHB12, MAP1LC3C, RHOXF2, FOXD1, OR2A2, LOC390937, MEOX1, CIAPIN1, ZIC4, MOV10L1, BEST3,
ASIC5, WNT9B, LRRC72, GTSF1, SAA1, CDKN2A, SH3TC2, LEF1, IAPP, SLC22A14, IL17REL, LY96, PTPN20, NLRC4, GABRB1, SERPINI2, CSTA, EPHA10, CTAGE4, GRIN1, RAD21L1, SULT1E1, DLX3, LRRC43, VAV1,
DMRT1, PTHLH, CH25H, ZGLP1, IGFBP7, SAMD5, CWH43, RAD51AP2, S100A12, C11orf96, CD53, HKDC1, AQP7, CXCR5, DGCR6, TBC1D10C, S100A14, HTR1E, MAB21L3, EGR3, EFCAB9, NRIP2, UBQLNL, AGXT2, FIBIN,
GABRR2, SERPINB11, GOLGA6A, PLAC8, ITGAL, GPRC6A, BHMT, HLA-G, RASA4, GPR150, ZBED6, MBOAT4, CYP4Z1, BPIFC, PON1, ART1, OPN1SW, EIF4E1B, LY6G6C, LRRC24, MB, CHRDL2, SMPD3, ADAP1, GH2,
CAPSL, CTRB1, RGS8, TMEM150B, ITGB7, SOSTDC1, MOG, NYX, DES, DNAJC22, EPX, ATP10B, DDX4, LGALS14, GABRD, SCRN1, APBA1, BRINP3, ALDH1A2, MFSD12, CYSTM1, RYR2, LIMS2, LINC02560, CSPG4,
DIAPH2, STAC, DEUP1, SLC16A10, COX6C, RPGRIP1, ZNF846, RTN3, PIN1, CELA2B, CBFA2T3, SCN7A, NDUFAF5, KCNK2, KCNJ2, PON3, CD48, NPPC, CFAP144, IZUMO1, APOA1, H2AC7, ZNF723, ATP6V0A4, CLCN5,
GABRA1, TMEM128, ORMDL1, CD36, GEMIN8, RPL22L1, PTPRT, TELO2, RAPH1, SRF, AHDC1, SUB1, SMYD4, ALOX12, SORCS3, RAB9B, HEY2, PI15, HAX1, PLS3, CACHD1, KCTD6, BTBD10, GREB1, ADAMTS2,
DPP10, PLD1, EMB, ZNF644, TPM1, DNAAF9, PRPF8, TNRC6B, MEAK7, ZNF16, PPM1L, PDZD8, RABEP2, PPP2R5D, CCDC62, ZNF316, FRRS1L, NBPF3, MRPS31, PCSK5, HSD17B3, COL2A1, MBOAT2, SLC26A11, BPNT2,
SLC22A5, USP42, FGF2, MAN2A1, ARL4D, TNK2, SSBP2

Decreased expression (133):
- C1orf202 (chromosome 1 open reading frame 202)
- FAM229A (family with sequence similarity 229 member A)
- BRICD5 (BRICHOS domain containing 5)
- SPN (sialophorin)
- SPAG6 (sperm associated antigen 6)
- EPCIP (exosomal polycystin 1 interacting protein)
- RHOV (ras homolog family member V)
- MMP19 (matrix metallopeptidase 19)
- SPDYE2B (speedy/RINGO cell cycle regulator family member E2B)
- GEMIN4 (gem nuclear organelle associated protein 4)
- FGF18 (fibroblast growth factor 18)
- DCAF12L1 (DDB1 and CUL4 associated factor 12 like 1)
- TMEM74B (transmembrane protein 74B)
- ARHGAP20 (Rho GTPase activating protein 20)
- SRRM5 (serine/arginine repetitive matrix 5)
- ZNF324B (zinc finger protein 324B)
- TGFBI (transforming growth factor beta induced)
- TEX46 (testis expressed 46)
- SMTNL1 (smoothelin like 1)
- CACNG2 (calcium voltage-gated channel auxiliary subunit gamma 2)
- BBS12 (Bardet-Biedl syndrome 12)
- TMEM233 (transmembrane protein 233)
- TMIE (transmembrane inner ear)
- PCDHA6 (protocadherin alpha 6)
- SCRG1 (stimulator of chondrogenesis 1)
- TM6SF1 (transmembrane 6 superfamily member 1)
- UCP2 (uncoupling protein 2)
- MEP1B (meprin A subunit beta)
- ZNF284 (zinc finger protein 284)
- FNDC7 (fibronectin type III domain containing 7)
- C19orf67 (chromosome 19 open reading frame 67)
- SMKR1 (small lysine rich protein 1)
- IFI35 (interferon induced protein 35)
- NAT2 (N-acetyltransferase 2)
- MESP2 (mesoderm posterior bHLH transcription factor 2)
- INSL3 (insulin like 3)
- SCT (secretin)
- FGR (FGR proto-oncogene, Src family tyrosine kinase)
- ART4 (ADP-ribosyltransferase 4 (inactive) (Dombrock blood group))
- GMEB1 (glucocorticoid modulatory element binding protein 1)
- PIGC (phosphatidylinositol glycan anchor biosynthesis class C)
- MYB (MYB proto-oncogene, transcription factor)
- BOD1 (biorientation of chromosomes in cell division 1)
- TRIM62 (tripartite motif containing 62)
- OLFML2B (olfactomedin like 2B)
- FBXO24 (F-box protein 24)
- TUT4 (terminal uridylyl transferase 4)
- BTN2A2 (butyrophilin subfamily 2 member A2)
- ABCC8 (ATP binding cassette subfamily C member 8)
- IL1RAPL2 (interleukin 1 receptor accessory protein like 2)
- MLF2 (myeloid leukemia factor 2)
- WBP1L (WW domain binding protein 1 like)
- KLHL2 (kelch like family member 2)
- MRPS27 (mitochondrial ribosomal protein S27)
- PROSER3 (proline and serine rich 3)
- UBXN2B (UBX domain protein 2B)
- HS3ST1 (heparan sulfate-glucosamine 3-sulfotransferase 1)
- CSF1 (colony stimulating factor 1)
- ARID5A (AT-rich interaction domain 5A)
- BCL2L10 (BCL2 like 10)
- PSD4 (pleckstrin and Sec7 domain containing 4)
- CARD14 (caspase recruitment domain family member 14)
- SLITRK4 (SLIT and NTRK like family member 4)
- ZNF671 (zinc finger protein 671)
- GRPEL2 (GrpE like 2, mitochondrial)
- CNOT8 (CCR4-NOT transcription complex subunit 8)
- IFNGR2 (interferon gamma receptor 2)
- NAGS (N-acetylglutamate synthase)
- EGLN2 (egl-9 family hypoxia inducible factor 2)
- KLHL25 (kelch like family member 25)
- ALPK1 (alpha kinase 1)
- ODAD1 (outer dynein arm docking complex subunit 1)
- B4GALT1 (beta-1,4-galactosyltransferase 1)
- MPND (MPN domain containing)
- LMO2 (LIM domain only 2)
- ITGB4 (integrin subunit beta 4)
- CNTN2 (contactin 2)
- PPP1R9A (protein phosphatase 1 regulatory subunit 9A)
- KDELR1 (KDEL endoplasmic reticulum protein retention receptor 1)
- CREBZF (CREB/ATF bZIP transcription factor)
- PLPP5 (phospholipid phosphatase 5)
- EWSR1 (EWS RNA binding protein 1)
- KIAA2013 (KIAA2013)
- RNF207 (ring finger protein 207)
- FGF4 (fibroblast growth factor 4)
- SLC13A4 (solute carrier family 13 member 4)
- DAGLA (diacylglycerol lipase alpha)
- SHISA2 (shisa family member 2)
- KLHL24 (kelch like family member 24)
- APOE (apolipoprotein E)
- TJAP1 (tight junction associated protein 1)
- HNRNPA3 (heterogeneous nuclear ribonucleoprotein A3)
- ACBD4 (acyl-CoA binding domain containing 4)
- SFRP2 (secreted frizzled related protein 2)
- ADCK5 (aarF domain containing kinase 5)
- ZFYVE9 (zinc finger FYVE-type containing 9)
- SAMD1 (sterile alpha motif domain containing 1)
- CHMP1A (charged multivesicular body protein 1A)
- ZFTA (zinc finger translocation associated)
- TMEM154 (transmembrane protein 154)
- DGKE (diacylglycerol kinase epsilon)
- SLC25A30 (solute carrier family 25 member 30)
- CTTNBP2NL (CTTNBP2 N-terminal like)
- DPY19L3 (dpy-19 like C-mannosyltransferase 3)
- DUSP4 (dual specificity phosphatase 4)
- DNAL4 (dynein axonemal light chain 4)
- EBP (EBP cholestenol delta-isomerase)
- P2RX5 (purinergic receptor P2X 5)
- PHF23 (PHD finger protein 23)
- PITHD1 (PITH domain containing 1)
- ASMTL (acetylserotonin O-methyltransferase like)
- TMEM69 (transmembrane protein 69)
- BST2 (bone marrow stromal cell antigen 2)
- OGT (O-linked N-acetylglucosamine (GlcNAc) transferase)
- CASKIN2 (CASK interacting protein 2)
- AIF1 (allograft inflammatory factor 1)
- SPHK2 (sphingosine kinase 2)
- SLFN13 (schlafen family member 13)
- OGDH (oxoglutarate dehydrogenase)
- OTULIN (OTU deubiquitinase with linear linkage specificity)
- FHIP1B (FHF complex subunit HOOK interacting protein 1B)
- ZNF853 (zinc finger protein 853)
- URI1 (URI1 prefoldin like chaperone)
- PSMD12 (proteasome 26S subunit, non-ATPase 12)
- BMS1 (BMS1 ribosome biogenesis factor)
- FMC1 (formation of mitochondrial complex V assembly factor 1)
- AOX1 (aldehyde oxidase 1)
- DKKL1 (dickkopf like acrosomal protein 1)
- IMP4 (IMP U3 small nucleolar ribonucleoprotein 4)
- DNALI1 (dynein axonemal light intermediate chain 1)
- RASL11B (RAS like family 11 member B)
- CNEP1R1 (CTD nuclear envelope phosphatase 1 regulatory subunit 1)
- DAXX (death domain associated protein)
